# lithocholic acid-3816

Organism: Homo sapiens
Source: Harmonizome dataset CMAP Signatures of Differentially Expressed Genes for Small Molecules
Set type: small molecule perturbation
Association: gene-small molecule associations by differential expression of gene following small molecule perturbation
Measurement: gene expression by microarray

Increased expression (99):
ABI2 ACOX3 AKR1C1 CACNA1A CASP2 CASP5 CCDC170 CCDC57 CCL22 CD4 CLEC4A CLTA COL10A1 COL15A1 CSF1R CYP2C9 DGCR5 DGCR8 DIAPH2-AS1 DIO2 DLG4 DNAH6 DOCK9 DPY19L1P1 DRC3
EMID1 EPAS1 FAM110D GDAP1 HIC2 HIPK3 IL36G INKA2 INPP5D IQCC ITPR3 KANSL1L KCNAB1 KCNJ5 KIR2DL3 KITLG KLHL22 KLK10 LAMA2 LINC00115 LIPF LOC100131532 LRCH1 LRTM1 LUZP4
MAP3K13 MAPK11 MAPK8 MAPK8IP3 MBNL2 MELTF MT4 MYH2 NPAS3 NPTX1 NPTX2 NR0B2 NRL OR10H1 OSBP2 PBX2 PDCD4 PML PNMA8A PNPLA3 POU2F2 PRPH2 PRX PVR RAB6A
RIPOR2 RUNX1 SCGB1D1 SEMA5A SIRPA SLC17A2 SLC18A2 SLC19A1 SLC24A1 SLC2A3 SLC7A8 SOCS7 SPATA6 SRSF5 TEC TESC TGFB2 TM4SF5 TPSG1 TSPOAP1 TTC12 UBR2 UGT2B28 USP2

Decreased expression (99):
- ACBD4 (acyl-CoA binding domain containing 4)
- ADAP2 (ArfGAP with dual PH domains 2)
- ALDH3A1 (aldehyde dehydrogenase 3 family member A1)
- ALOX12P2 (arachidonate 12-lipoxygenase pseudogene 2)
- ALPK3 (alpha kinase 3)
- ARHGAP24 (Rho GTPase activating protein 24)
- ARID3A (AT-rich interaction domain 3A)
- ART1 (ADP-ribosyltransferase 1)
- ATP1A3 (ATPase Na+/K+ transporting subunit alpha 3)
- B3GNT3 (UDP-GlcNAc:betaGal beta-1,3-N-acetylglucosaminyltransferase 3)
- B4GALNT1 (beta-1,4-N-acetyl-galactosaminyltransferase 1)
- BCL11B (BCL11 transcription factor B)
- BICC1 (BicC family RNA binding protein 1)
- C3 (complement C3)
- CBX8 (chromobox 8)
- CDK3 (cyclin dependent kinase 3)
- CLDN8 (claudin 8)
- CPZ (carboxypeptidase Z)
- CRMP1 (collapsin response mediator protein 1)
- DNAJC28 (DnaJ heat shock protein family (Hsp40) member C28)
- DSPP (dentin sialophosphoprotein)
- DUSP2 (dual specificity phosphatase 2)
- ELSPBP1 (epididymal sperm binding protein 1)
- ETV6 (ETS variant transcription factor 6)
- FAABTP (fatty acid amide binding transmembrane protein)
- FAAP100 (FA core complex associated protein 100)
- FBXO31 (F-box protein 31)
- FKRP (fukutin related protein)
- FOS (Fos proto-oncogene, AP-1 transcription factor subunit)
- GABRB2 (gamma-aminobutyric acid type A receptor subunit beta2)
- GDPD3 (glycerophosphodiester phosphodiesterase domain containing 3)
- GLB1L (galactosidase beta 1 like)
- GLDC (glycine decarboxylase)
- GLS2 (glutaminase 2)
- GNA14 (G protein subunit alpha 14)
- GNG3 (G protein subunit gamma 3)
- GPR21 (G protein-coupled receptor 21)
- GPRIN2 (G protein regulated inducer of neurite outgrowth 2)
- GRAMD4 (GRAM domain containing 4)
- GRB7 (growth factor receptor bound protein 7)
- GREB1L (GREB1 like retinoic acid receptor coactivator)
- GUSBP3 (GUSB pseudogene 3)
- HIRA (histone cell cycle regulator)
- HIVEP3 (HIVEP zinc finger 3)
- HSPA1L (heat shock protein family A (Hsp70) member 1 like)
- IL33 (interleukin 33)
- INO80D (INO80 complex subunit D)
- IRF2BP1 (interferon regulatory factor 2 binding protein 1)
- ITIH2 (inter-alpha-trypsin inhibitor heavy chain 2)
- KLHL25 (kelch like family member 25)
- KRT4 (keratin 4)
- LOC390998
- LYPD3 (LY6/PLAUR domain containing 3)
- MAGEA5P (MAGE family member A5, pseudogene)
- MMP13 (matrix metallopeptidase 13)
- NME5 (NME/NM23 family member 5)
- NPIPB15 (nuclear pore complex interacting protein family member B15)
- NPY1R (neuropeptide Y receptor Y1)
- NSUN6 (NOP2/Sun RNA methyltransferase 6)
- NTNG1 (netrin G1)
- NTSR1 (neurotensin receptor 1)
- OPA3 (outer mitochondrial membrane lipid metabolism regulator OPA3)
- PLEKHB1 (pleckstrin homology domain containing B1)
- PODNL1 (podocan like 1)
- PPP2R3B (protein phosphatase 2 regulatory subunit B''beta)
- PRELID3A (PRELI domain containing 3A)
- PTPRU (protein tyrosine phosphatase receptor type U)
- RAB3IL1 (RAB3A interacting protein like 1)
- RNF2 (ring finger protein 2)
- RPGRIP1L (RPGRIP1 like)
- RPH3A (rabphilin 3A)
- SCAMP5 (secretory carrier membrane protein 5)
- SIRT6 (sirtuin 6)
- SLC2A9 (solute carrier family 2 member 9)
- SLC46A3 (solute carrier family 46 member 3)
- SLC4A8 (solute carrier family 4 member 8)
- SLC9A8 (solute carrier family 9 member A8)
- SPANXC (SPANX family member C)
- SPEG (striated muscle enriched protein kinase)
- SSBP3 (single stranded DNA binding protein 3)
- ST6GALNAC2 (ST6 N-acetylgalactosaminide alpha-2,6-sialyltransferase 2)
- TAGLN3 (transgelin 3)
- TDRKH (tudor and KH domain containing)
- TGFB3 (transforming growth factor beta 3)
- TMEM8B (transmembrane protein 8B)
- TNRC6B (trinucleotide repeat containing adaptor 6B)
- TRMT44 (tRNA methyltransferase 44 homolog)
- TSKU (tsukushi, small leucine rich proteoglycan)
- TUBA4B (tubulin alpha 4b)
- TUT1 (terminal uridylyl transferase 1, U6 snRNA-specific)
- UNC93B1 (unc-93B1 regulator of TLR signaling)
- XDH (xanthine dehydrogenase)
- ZBTB3 (zinc finger and BTB domain containing 3)
- ZNF214 (zinc finger protein 214)
- ZNF358 (zinc finger protein 358)
- ZNF446 (zinc finger protein 446)
- ZNF74 (zinc finger protein 74)
- ZNF747 (zinc finger protein 747)
- ZNF862 (zinc finger protein 862)
